CPC006 MCF7 6H-sb 225002-11.1
Homo sapiens, Enrichr library LINCS L1000 Chem Pert

Set type: genes differentially expressed after treatment with a drug or compound
Resource: https://clue.io/

Up-regulated or higher (21):
ACBD3, ALG8, ANAPC5, ARID1A, CCDC30, CCND2, CD209, CLSPN, CREM, EHD3, HAVCR1, HTR5A, ITGA7, KCNJ13, NPRL3, NRXN2, NUP210, PRAF2, PRPF18, SOS2, TIMP3

Down-regulated or lower (24):
ACTL7A, AHNAK, ANXA11, ARHGAP28, ARL2BP, ASAP2, C14orf93, CA12, CCL18, COL8A1, CPNE3, DHRS2, DNAJC4, DPYD, DYRK1B, ELAVL4, FAM120A, GJD2, HHEX, NTRK2, PLSCR1, PLXND1, PSMC6, PVRIG
